Organism: Homo sapiens
Source: Harmonizome dataset Carcinogenome Chemical Perturbation Carcinogenicity Signatures
Set type: small molecule perturbation
Association: gene-small molecule perturbation associations by differential expression of gene following small molecule perturbation
Measurement: gene expression by L1000 assay

Increased expression (22):
CHMP6, MLLT11, P4HTM, UBQLN2, MYLK, MOK, SFTPB, CIAO3, CHN1, PPARG, NMU, ABHD6, PAF1, TBP, LSR, RRS1, MMP1, PRKCH, CCNA1, ADH5, BAMBI, MTARC1

Decreased expression (24):
LDHD, ZNF586, CCNB2, ZDHHC6, PEG10, OXA1L, SLC7A5, DHRS7, EGF, FGFR4, ZNF134, SSBP2, TLE1, ZNF304, CCNB1, ZNF211, COL21A1, ZNF350, TRPS1, HERC1, ZNF197, GPRASP1, RPS5, BMP5

Gene list: CRCGN012_HEPG2_24H:M04
vinyl acetate 5.15 um perturbation at 24 h in HEPG2 (Carcinogenome)
